Organism: Homo sapiens
Source: Enrichr library Sciplex Drug Perturbation Signatures 2025
Set type: genes differentially expressed after treatment with a drug or compound
Resource: https://jaspar.elixir.no/

Up-regulated or higher (500):
AAGAB AARS1 ABCC3 ABLIM1 ABTB2 ACACB ACAP2 ACBD3 ACBD6 ACOT9 ACTR10 ACTR2 ACYP2 ADNP AFF1 AFF4 AGR2 AKAP12 AKAP13 AKAP8L AKT3 ALCAM ALDH18A1 ALDH3B1 ALG8
ANK3 ANKRD27 ANKRD28 AP2A2 AQR ARFGEF3 ARHGAP12 ARHGAP26 ARHGEF11 ARHGEF28 ARHGEF3 ARL8B ARMC9 ASPHD1 ATP2A2 ATP2B1 ATP8B1 ATXN3 AXL BAIAP2L1 BAZ1A BCAS1 BCAS3 BCLAF3 BICRAL
BIRC6 BMERB1 BMPR1B BPTF BSG BTBD9 BTG1 CABLES1 CACNA1D CALCOCO2 CAMSAP2 CANX CARS1 CASK CCDC91 CD58 CD63 CDH17 CDK19 CDKL1 CEACAM6 CEMIP CHGB CKAP4 CLASP2
CLIC4 CNTN1 CNTNAP3 CNTNAP3B COL21A1 COL4A5 COMMD1 COPB1 CORO2A CPLANE1 CPPED1 CSNK2A2 CST1 CSTPP1 CTBP2 CTNNA1 CTNNB1 CUEDC1 CUL3 CYP20A1 CYP2S1 DCAF10 DCBLD2 DENND4A DENND5B
DHRS3 DHX57 DIAPH2 DIP2C DIS3L2 DOCK5 DSCAM DSCAML1 DUSP16 ECE1 EEF2 EEPD1 EHBP1 EIF2AK1 EIF2S2 EIF3K ELOF1 EML4 ENOSF1 ENSA ERMP1 ESYT2 ETNK1 EVA1C EXOC6B
FAM107B FAM168B FANCL FBXO11 FBXW7 FCGBP FCHSD2 FHIT FKBP5 FOCAD FOXK2 FOXO1 FSTL4 GABRB3 GALNT15 GDF15 GEN1 GFPT1 GLG1 GNB1 GNB5 GOLGA3 GOLGB1 GOSR1 GPATCH8
GPCPD1 GPD2 GRB10 HACD1 HDAC9 HEATR1 HERC1 HIP1 HLA-DMB HLCS HM13 HMGXB3 HNRNPC HNRNPL HOMER2 HUWE1 IARS1 IGBP1 IGFBP3 IGSF1 IRAK2 ITFG2 ITGAV ITGB4 ITGB5
JMJD1C JPT1 KANK1 KAT6B KCNK6 KCTD1 KCTD3 KDM5B KIAA0232 KIAA1549 KIF13B KLF7 KLHL5 KMT2C KMT5B KPNA4 LARGE1 LASP1 LATS1 LHFPL2 LIMCH1 LIMS1 LINGO2 LIPH LONP2
LPGAT1 LPIN2 LRBA LRMDA LRP5 LRP6 LRPPRC LRRFIP1 LTBP4 MAML3 MAN2A1 MAP3K2 MAPK6 MAPK8 MARCHF7 MCU MED13 MEF2A MEGF8 METTL16 METTL2A MGA MIPOL1 MLPH MOSMO
MPHOSPH8 MPP3 MSH3 MTA3 MTCL1 MTHFD1L MTHFD2 MUC5AC MUC5B MYADM MYO18A MYO1D NBAS NBEAL1 NCOA2 NEBL NECTIN2 NEO1 NETO2 NHS NLK NLN NMT1 NOSTRIN NPAS2
NPLOC4 NR2C1 NRF1 NRG1 NT5DC1 NUCB2 OGA OPHN1 OSBPL10 P3H4 PAFAH1B1 PAN3 PANK2 PAPSS2 PARM1 PARVA PBX1 PCCA PCDH9 PCDHB16 PCED1B PCK2 PCNX4 PCSK5 PDE10A
PDE8A PDLIM5 PDXDC1 PER2 PGAP1 PHACTR2 PHACTR4 PI4KA PIGB PITPNA PITPNC1 PLA2G4A PLAUR PLCB1 PLCB4 PLD3 PLEKHH2 PMEPA1 PMM2 POC1B PPARA PPFIBP1 PPP1R13B PPP4R3A PRAG1
PRKCA PRKCE PRKCSH PRPF3 PRPF8 PSAT1 PSD3 PSME4 PTEN PTGES2 PTGS2 PTPRA PTPRJ PTPRS PWWP2A QRICH1 RAB1A RABGAP1 RABGAP1L RAI14 RAP1GAP2 RASEF RBM20 RBM39 RBM6
RC3H1 RC3H2 REEP3 RELB REV1 RFX2 RHOBTB1 RHPN2 RIN2 RIPK1 RNF145 RNF4 ROBO1 RORA RPL13A RPL15 RPL27A RPL37A RPLP0 RPRD1A RPS11 RPS16 RPS18 RPS21 RPS5
RPS6 RPS6KA3 RPS8 RPS9 RRAS2 SASH1 SBNO1 SCAMP2 SCFD1 SEC11A SEC13 SEC23A SEC23IP SEC24A SEC31A SECISBP2 SEMA3C SEMA4D SEPTIN9 SERGEF SERINC1 SETBP1 SETD2 SEZ6L2 SH3D19
SH3PXD2A SH3RF1 SH3RF2 SHLD1 SHTN1 SIDT1 SIPA1L3 SIRT1 SIRT2 SKIL SKP1 SLA2 SLC12A2 SLC16A3 SLC30A5 SLC38A1 SLC7A1 SLK SLTM SMAD2 SMAD3 SMARCAD1 SMG6 SMOC1 SMURF1
SNRNP200 SNTB1 SOS1 SOX4 SOX9 SPAG1 SPATA6L SPATS2L SRSF4 SSBP2 SSH1 SSR2 ST3GAL1 ST3GAL2 ST3GAL5 ST6GAL2 ST8SIA4 STIM2 STK39 STK4 STT3B SUCO TACC1 TAF1 TAF15
TAF2 TANC1 TANC2 TBC1D8 TBCE TBCK TCF25 TCF7L2 TENT2 TESC TFCP2 TFPI TGFBR2 THOC2 THSD4 THSD7A TIPARP TM9SF3 TMEM135 TMEM156 TMEM263 TMEM39A TMEM87A TMSB10 TMTC2
TNFSF15 TNRC18 TOGARAM1 TP53 TP63 TRAF3 TRAPPC9 TRERF1 TRIO TRIP11 TRMT2B TRPC4AP TSG101 TSPAN14 TSPAN3 TTC17 TTC3 TTC39B TTLL6 TUBGCP5 TXNDC15 UBE2E1 UBE2G2 UBE3C UNC13A
UNC13B UNC93B1 USP3 USP47 USP53 VPS54 VTA1 WDR20 WIPI1 WWP2 XPO4 XPOT YARS1 YIPF4 YME1L1 ZBTB35 ZCCHC7 ZFHX3 ZKSCAN1 ZMAT4 ZMYM2 ZNF280D ZNF518A ZNF827 ZZEF1

Down-regulated or lower (500):
ABCC1, ABCC2, ABCC4, ABHD12, ABHD3, ABL2, ABTB3, ACACA, ACTN4, ADAM10, ADAM9, ADCY9, AFG2A, AGFG1, AGO2, AGTPBP1, AHI1, AHNAK2, AKR1B1, AKR1B10, AKR1C1, AKR1C2, AKR1C3, ALDH1A1, ALMS1,
AMBRA1, ANKRD26, ANLN, ANP32B, ANXA1, ANXA2, ANXA4, ANXA8L1, AOPEP, AP2S1, ARHGAP11B, ARHGAP18, ARHGAP35, ARID1B, ARL4C, ASAP1, ASH1L, ASPH, ASPM, ATAD2, ATAD5, ATP5F1B, ATP5F1E, ATP5MC1, ATRN,
ATRX, AUTS2, B4GALT1, B4GALT5, BASP1, BICDL1, BLM, BRCA1, BRD4, BRI3BP, BRIP1, BTBD7, BZW2, C5, CA12, CADM2, CALM2, CALR, CAVIN1, CBX1, CCND1, CCNY, CDC42BPB, CDC42EP4, CDK17,
CDR2, CELF1, CEMIP2, CENPE, CENPF, CENPP, CEP112, CEP128, CEP295, CFH, CHCHD2, CHCHD3, CLASP1, CLIP1, CLIP2, CLPTM1, CLTC, CMIP, CNNM1, CNNM2, CNOT4, COG4, COX15, COX8A, CPLX2,
CPNE8, CPSF6, CSDE1, CSE1L, CSGALNACT1, CTR9, CTSB, CTSD, CUX1, CYP24A1, CYRIB, CYTH3, DAPK1, DCAF7, DHDDS, DIAPH3, DIDO1, DIS3L, DLGAP3, DNA2, DNAJC5, DNM2, DOCK1, DPYSL2, DST,
DTL, EBF1, ECT2, EDN1, EFNA5, EIF4G3, EIF5AL1, ELL2, ELMOD3, ENO1, EP300, EPB41L1, EPB41L4A, EPHX1, ERBIN, ERC2, ETV6, EVL, EZH2, FADS2, FAM161A, FAM168A, FANCI, FASN, FBXO17,
FDPS, FDXR, FGA, FGB, FGD6, FGFR1, FGG, FKBP11, FKTN, FLNA, FLNB, FMNL2, FN1, FOSL1, FOXK1, FOXM1, FTH1, FTL, FTO, GAPDH, GCLM, GCNT2, GINS1, GLIS3, GMCL1,
GNPDA1, GOLIM4, GPBP1, GPC6, GPRC5A, GPS2, GPX2, GRAMD1B, GRB2, GSTCD, GTF2IRD1, GULP1, H1-10, HACD3, HDAC4, HDGF, HGD, HIF1A, HILPDA, HINT1, HNRNPH1, HNRNPU, HORMAD1, HP1BP3, HSP90AA1,
HSP90AB1, HSP90B1, HSPA5, HSPA8, HSPA9, HSPD1, IGF1R, IGF2BP3, IKBIP, IL18, IPO9, IQGAP1, IQGAP2, IRS2, ITGB1, ITPK1, KANTR, KATNBL1, KCNT2, KIF11, KIF13A, KIF14, KIF20B, KIF2A, KMT2E,
KPNA2, KPNA6, KPNB1, KRT18, KRT7, KRT8, KRT81, KSR1, KYNU, LARP4, LGR4, LMNA, LMTK2, LOC112694756, LPP, LRIF1, LRIG1, LTBP1, MAGI3, MAP3K1, MAP3K14, MAP3K20, MAP7, MARK3, MAST4,
MAVS, MBNL1, MCM10, MCM4, MCM8, MED13L, MEGF9, MELK, METTL15, MGAT5, MGLL, MGST1, MINDY2, MKI67, MKLN1, MLEC, MLLT10, MLLT3, MPHOSPH9, MRTFA, MSI2, MTHFD1, MUSK, MVP, MYO10,
MYOF, NAMPT, NAP1L4, NCOA3, NCOR1, NEDD4L, NEIL3, NEK7, NFAT5, NFIA, NHERF1, NOCT, NOP58, NPEPPS, NQO1, NR5A2, NRCAM, NRDC, NSMCE2, NT5C3A, NTRK3, NUCKS1, NUMB, NUP98, NUSAP1,
OSBPL3, OSMR, OXSR1, PA2G4, PACS1, PALLD, PARD3, PARD3B, PARK7, PARN, PATJ, PBX3, PCDHGA5, PCM1, PCSK6, PCYOX1, PDE3A, PDE4B, PDE4D, PDIA6, PDSS2, PEX14, PFKFB3, PFKP, PFN1,
PGM2L1, PHB2, PHGDH, PHIP, PIR, PKM, PLCE1, PLCXD3, PLEC, PLEKHA6, PLIN3, PLOD2, PNN, POLA1, POLK, POTEF, PPM1D, PPM1G, PPME1, PPP3CA, PRDX1, PRKDC, PRR11, PRR14L, PSMC4,
PSMD2, PTGES3, PTGR1, PTK2, PTMS, PTOV1, PTPN12, PUM3, R3HDM1, RAB10, RAD51B, RAPH1, RARRES1, RASSF9, RB1, RBFOX3, RBM47, RBMX, RCC1, RCOR1, RDH10, RFWD3, RFX7, RHOC, RICTOR,
RIOK3, RNF111, RNF213, RNF24, RNFT2, RNGTT, RNPS1, RPL19, RPS19, RPS6KC1, RRM2, RSL1D1, RSU1, RTTN, SCAF11, SCARB1, SCD, SCLT1, SDCCAG8, SERPINE1, SESTD1, SET, SF3B3, SFXN5, SGMS1,
SIK3, SIL1, SLC23A1, SLC25A13, SLC38A9, SLC3A2, SLC7A5, SMARCC1, SMC4, SMIM14, SMOX, SNRPB, SOCS5, SPECC1, SPIDR, SPTBN1, SRBD1, SRGAP1, ST3GAL3, STAG2, STAT3, STOM, STRN, STRN3, STX8,
STXBP4, SUCLG2, SUPT16H, SYNE2, TALDO1, TAOK1, TASOR2, TATDN1, TEAD1, TGFBI, THADA, TK1, TM4SF20, TMCC1, TMPO, TNFRSF1A, TNPO1, TNPO3, TNRC6B, TNS3, TOMM70, TOP2A, TOP6BL, TPI1, TPM4,
TPR, TPT1, TPX2, TRAM1, TRAPPC12, TRIM28, TRIM37, TUBA1B, TUBB4B, TUFM, TXN2, TXNRD1, TYW1, UBAP2L, UBC, UBE2R2, UBL4A, UCHL1, UGDH, USP33, USP48, USP8, VCL, VDAC2, VIM,
VMP1, VPS26A, VPS72, VTI1A, WDHD1, WDR43, WDR62, WDR70, WNK1, WWC1, WWOX, WWTR1, XPO1, YBX3, YWHAZ, ZBTB20, ZC3H3, ZC3HAV1, ZFC3H1, ZMYM4, ZNF121, ZNF346, ZNF43, ZNF496, ZRANB3

Gene set: A549 RUXOLITINIB 10UM 72H
